Organism: Homo sapiens
Source: Harmonizome dataset Tahoe Therapeutics Tahoe 100M Perturbation Atlas
Set type: drug perturbation
Association: gene-drug perturbation associations by differential expression of gene following drug perturbation
Measurement: gene expression by RNA-seq

Increased expression (100):
GRAMD1B, PSD3, SPTBN1, EFNA5, EPB41L3, ASPH, PCBP3, DYNC1H1, DCBLD2, ADAMTS6, PDE10A, CDH11, FLNB, LIMCH1, PYGL, FNDC3B, FNIP1, DOCK4, NRCAM, FMNL2, TRIO, MYH9, HSPA8, MAML3, EXOC4,
NPM1, NEK7, MCTP1, ANTXR1, PRELID2, LAMC1, SLC16A6, ANKRD36, NONO, THSD4, VPS13C, ARHGEF28, MLKL, SQSTM1, GBE1, GIGYF2, IGF1R, ESYT2, AHNAK, CDC42BPA, BCAR3, AVL9, HNRNPA2B1, SDCCAG8, APP,
ITGA2, DNAH14, CFLAR, SEPTIN10, VPS41, TNIP1, IMMP2L, ANO6, TGFBR1, HDAC4, ADARB1, GDA, DST, MDM2, H1-4, ASAP2, AOPEP, PPFIA4, SLC2A13, ITPRID2, ADARB2, UMAD1, NBEAL1, MSN, IGF2R,
ANKRD36C, MYOF, NPAS2, RAD51B, FAM219A, UTY, EIF3A, RABGAP1L, PPFIBP1, RPL3, BIRC2, NHSL1, TNFRSF19, CEP170, ARHGAP5, RERE, LRMDA, ASPM, TTC28, PLEC, UBR4, PDE4D, PHF3, NGLY1, ZBTB38

Decreased expression (100):
GAPDH, HSP90B1, TMSB10, HSPA5, VIM, FTL, RPLP1, IGFBP3, RPS6, PTMA, TPT1, FTH1, P4HB, PDE3A, RPL35A, RPS19, B2M, HSP90AA1, PDIA3, RPS8, RPL31, RPS23, GNAS, RPS24, S100A6,
ERO1A, RPLP0, RPL12, HSPD1, HLA-A, PM20D1, P3H2, ARIH1, RBPJ, RPS12, S100A10, PKM, RPS14, BASP1, LDHA, RPL37A, EIF1, EGR1, CD55, RPL19, RPL23, DPP10, TENT5A, UBC, RPLP2,
SCD, RPS16, NUCKS1, HLA-B, ENO1, RASSF8, RPL34, RPL36, RPS25, PDLIM5, ATP2B1, RPL26, CANX, WSB1, COL5A2, FNDC3A, RPL36A, RPS27, HILPDA, RPS29, ATP1B3, VDAC1, PITPNC1, RPS21, NUP58,
ABL2, RPL9, VCL, RPS13, PDIA6, NR4A2, RPL28, SOX4, MT2A, ASTN2, RPL11, HERC4, PCBP2, MKLN1, RPL37, ARID4B, PFN1, RPS27A, SEMA3A, STC1, CYP1B1, ANXA2, CITED2, POTEF, RBMS3

Gene set: Larotrectinib sulfate_NCI-H460
Larotrectinib sulfate perturbation in NCI-H460 cell line (Tahoe Therapeutics)
